Roxadustat_NCI-H2347
Homo sapiens, Harmonizome dataset Tahoe Therapeutics Tahoe 100M Perturbation Atlas

Roxadustat perturbation in NCI-H2347 cell line (Tahoe Therapeutics)

Set type: drug perturbation
Association: gene-drug perturbation associations by differential expression of gene following drug perturbation
Measurement: gene expression by RNA-seq

Increased expression (100):
FN1, NDRG1, FNDC3B, ASPH, CTNNB1, ERO1A, MYH9, NPM1, GRB10, TSC22D2, PGK1, HSP90AB1, PCBP2, NAMPT, HNRNPA2B1, FXR1, AHNAK, TBL1XR1, DYRK1A, DSCAM, UBA6, ADAM9, PTK2, BHLHE40, TRIO,
FAM13A, EIF4G2, CCNL1, HSPA8, MAP4K4, APP, RBPJ, LAMC2, CDC73, HSP90B1, PLEC, RBM39, IRF6, RNF145, ENO1, PLAU, RPS3, HMGB2, RYBP, SSBP2, PARD3, RHEB, MARCHF6, TPM3, NCKAP1,
PKM, ZNF292, ELL2, AZIN1, DHX15, PPARD, LAMB3, CALR, LDHA, KMT2E, TFG, MYL6, CDK17, USP3, ATP13A3, ITGB1, KDM3A, HNRNPA1, NUP58, TRA2B, MSN, CPNE8, PTP4A2, RAD21, CANX,
ANXA5, FAM162A, APLP2, ECT2, SLC5A3, SLC2A1, PAPOLA, CCNG2, GPRC5A, MAP4K5, MBOAT2, HNRNPM, QKI, SREK1, DSPP, TNIP1, PABPC1, HNRNPH1, SPAG9, TOP1, SMG7, SPTBN1, ITGA3, UBR5, CORO1C

Decreased expression (100):
- GAPDH (glyceraldehyde-3-phosphate dehydrogenase)
- ACTG1 (actin gamma 1)
- FTL (ferritin light chain)
- RPLP1 (ribosomal protein lateral stalk subunit P1)
- ITGA2 (integrin subunit alpha 2)
- RPL34 (ribosomal protein L34)
- TMSB4X (thymosin beta 4 X-linked)
- RPL8 (ribosomal protein L8)
- S100A10 (S100 calcium binding protein A10)
- EIF1 (eukaryotic translation initiation factor 1)
- RPS23 (ribosomal protein S23)
- S100A6 (S100 calcium binding protein A6)
- RPL35A (ribosomal protein L35a)
- FTH1 (ferritin heavy chain 1)
- ALCAM (activated leukocyte cell adhesion molecule)
- EFNA5 (ephrin A5)
- PTMA (prothymosin alpha)
- IFI27 (interferon alpha inducible protein 27)
- EXT1 (exostosin glycosyltransferase 1)
- FBXO32 (F-box protein 32)
- ZSWIM6 (zinc finger SWIM-type containing 6)
- CCND1 (cyclin D1)
- RPS8 (ribosomal protein S8)
- LOC112694756 (uncharaterized LOC112694756)
- RPS15 (ribosomal protein S15)
- GOLGA4 (golgin A4)
- SAMD4A (sterile alpha motif domain containing 4A)
- TMSB10 (thymosin beta 10)
- MYO1E (myosin IE)
- RPL32 (ribosomal protein L32)
- S100A9 (S100 calcium binding protein A9)
- TPT1 (tumor protein, translationally-controlled 1)
- CSTB (cystatin B)
- TMEM165 (transmembrane protein 165)
- RPS29 (ribosomal protein S29)
- PLSCR1 (phospholipid scramblase 1)
- TXNIP (thioredoxin interacting protein)
- ARHGEF3 (Rho guanine nucleotide exchange factor 3)
- GOLGB1 (golgin B1)
- GNAS (GNAS complex locus)
- AREG (amphiregulin)
- MDK (midkine)
- MAP1B (microtubule associated protein 1B)
- TPM4 (tropomyosin 4)
- ARIH1 (ariadne RBR E3 ubiquitin protein ligase 1)
- HSPB1 (heat shock protein family B (small) member 1)
- RPL28 (ribosomal protein L28)
- AP3B1 (adaptor related protein complex 3 subunit beta 1)
- PPP2R3A (protein phosphatase 2 regulatory subunit B''alpha)
- RPS6 (ribosomal protein S6)
- RPS5 (ribosomal protein S5)
- ZBTB20 (zinc finger and BTB domain containing 20)
- ASTN2 (astrotactin 2)
- RPS19 (ribosomal protein S19)
- IFITM3 (interferon induced transmembrane protein 3)
- EGFR (epidermal growth factor receptor)
- RRBP1 (ribosome binding protein 1)
- RPS13 (ribosomal protein S13)
- HMGA1 (high mobility group AT-hook 1)
- BLZF1 (basic leucine zipper nuclear factor 1)
- RPS10 (ribosomal protein S10)
- MACC1 (MET transcriptional regulator MACC1)
- HMGB1 (high mobility group box 1)
- HSP90AA1 (heat shock protein 90 alpha family class A member 1)
- TTC3 (tetratricopeptide repeat domain 3)
- RPLP0 (ribosomal protein lateral stalk subunit P0)
- NF1 (neurofibromin 1)
- SEC22A (SEC22 homolog A, vesicle trafficking protein)
- CCNI (cyclin I)
- NIPBL (NIPBL cohesin loading factor)
- ERBIN (erbb2 interacting protein)
- SMURF1 (SMAD specific E3 ubiquitin protein ligase 1)
- RPS21 (ribosomal protein S21)
- KRT19 (keratin 19)
- SERPINB1 (serpin family B member 1)
- RASAL2 (RAS protein activator like 2)
- SOX4 (SRY-box transcription factor 4)
- PPDPF (pancreatic progenitor cell differentiation and proliferation factor)
- SVIL (supervillin)
- LY6E (lymphocyte antigen 6 family member E)
- MX2 (MX dynamin like GTPase 2)
- TUBB4B (tubulin beta 4B class IVb)
- ETV6 (ETS variant transcription factor 6)
- GOLPH3L (golgi phosphoprotein 3 like)
- MAP3K13 (mitogen-activated protein kinase kinase kinase 13)
- RALGPS2 (Ral GEF with PH domain and SH3 binding motif 2)
- MARCKS (myristoylated alanine rich protein kinase C substrate)
- IGFBP3 (insulin like growth factor binding protein 3)
- BPTF (bromodomain PHD finger transcription factor)
- CALM2 (calmodulin 2)
- TBCA (tubulin folding cofactor A)
- P4HA1 (prolyl 4-hydroxylase subunit alpha 1)
- IFI16 (interferon gamma inducible protein 16)
- LGALS1 (galectin 1)
- NRP1 (neuropilin 1)
- YY1 (YY1 transcription factor)
- ERC2 (ELKS/RAB6-interacting/CAST family member 2)
- ANKRD17 (ankyrin repeat domain 17)
- CEP350 (centrosomal protein 350)
- SNX6 (sorting nexin 6)
